CYTH1
Homo sapiens, Harmonizome dataset LINCS L1000 CMAP CRISPR Knockout Consensus Signatures

cytohesin 1. The protein encoded by this gene is a member of the PSCD family. Members of this family have identical structural organization that consists of an N-terminal coiled-coil motif, a central Sec7 domain, and a C-terminal pleckstrin homology (PH) domain. The coiled-coil motif is involved in homodimerization, the Sec7 domain contains guanine-nucleotide exchange protein activity, and the PH domain interacts with phospholipids and is responsible for association of PSCDs with membranes. Members of this family appear to mediate the regulation of protein sorting and membrane trafficking. This gene is highly expressed in natural killer and peripheral T cells, and regulates the adhesiveness of integrins at the plasma membrane of lymphocytes. A pseudogene of this gene has been defined on the X chromosome. Alternative splicing results in multiple transcript variants. [provided by RefSeq, May 2014] (NCBI Entrez Gene Database, 9267)

Link: https://ncbi.nlm.nih.gov/gene/9267
Set type: gene perturbation
Association: gene-gene associations by differential expression of gene A following perturbation of gene B
Measurement: gene expression by L1000 assay

Increased expression (250):
KRT14 MAP7 GPX3 ST6GALNAC2 AZGP1 SLC38A1 CA2 CRYAB HERC6 CXCL12 TFF1 TCN1 SPRED2 HTRA1 KRT17 HSPA1A MX2 GALNT14 CXCL9 MGLL SIRPA PDZK1IP1 SNX11 MX1 IFI44L
CXCL10 BAG3 PPP1R3C BASP1 IFIT1 CXCL14 KYNU CXCL11 IFI35 SFRP1 LY6E TFPI2 SOX10 PERP AIM2 GPR137B VNN1 CRISP3 CITED2 RFTN1 CYP27B1 CXCL13 TM4SF1 ADM TGFA
ISG15 NIBAN1 TPD52L1 IDO1 BICC1 ZNF91 QPCT INAVA IKBKE ELF5 PTHLH OAS3 CHI3L1 WIF1 PXDC1 AUTS2 AP1M2 COBL SGK1 BEX3 HMGCS2 PSMB9 CSTA IL7R TNC
BTF3P11 IGLL1 CLCA2 BEX4 UBE2L6 GPNMB KCNN4 CPE TXLNA SPR TAP1 RSAD2 CA12 RGS13 SPATA20 AKAP12 ADGRE5 NDRG2 DNAJB1 KRT15 CD79A L1CAM PKD2 RTP4 KRT5
KRT7 ETFB GNG11 FXYD2 APOBEC3B DEPTOR COL4A6 FLRT3 IFIT3 KRT23 NAV2 LCN2 ATG101 GPER1 CD36 TNIP1 COPS7A SCGB2A1 TUBA4A NLRP2 KLK5 CUX1 PTK2B BST2 SP100
ITGA3 MUC5B STK26 HSD17B2 ASNS CYFIP2 SMURF1 PSMB8 MFGE8 KDELR3 ALDH3B2 COTL1 BAMBI TUFT1 PCNA SOCS1 TP63 SLCO4A1 TENT5A SLC2A1 PKM IFI6 TOB1 DDIT4 ALOX15B
WWC1 SMAD3 RIPK4 VASP EPHB6 AQP3 LDAF1 MTCL1 CDC20 ERCC1 S100P AMIGO2 HMOX1 C1QA IGSF3 FST APOD GTPBP1 GOLT1B CDKN1A KLHL21 TSPO ZC3H12A IRX5 SIK1
ACTR2 NVL FOLR1 S100A12 IFI44 ACSL1 MYH9 SERPINB7 HBD TRAF3IP2 ARPC1B AKAP8 RRAGD RNF128 CTSD KCNJ16 RRS1 MSMB SPHK1 PHLDA1 ETF1 BIK LGALS2 DDX60 GAL
UGP2 CCNB2 PTP4A1 ITGB4 GBP1 TRIM29 SOSTDC1 CCL19 FOSB PYGB XPNPEP1 DDX21 TPM1 GSPT2 ZYX SHFL ANGPTL4 OSBPL10 SH3TC1 KRAS DLD PRKACB NPAS2 SRC IFIT5
AHNAK2 TMEM158 ADAT1 EPHA2 GFRA1 ANPEP WFDC1 PARP12 PHACTR2 PRG2 MREG CRYM PIP4K2C TRAF5 TRIM22 CAMP PMM2 PACSIN2 SEMA3C ITK SPINK2 CD79B DUSP2 P3H2 FEZ1

Decreased expression (250):
MSX1 LGR5 MECOM MGP CD99 CD93 COL1A2 GOLM1 CD302 COL3A1 SERPINF1 F13A1 RAPGEF5 ALDH1A2 TKTL1 MTUS1 CHN2 TSPAN7 UBE2E3 FCGBP H1-2 TMEM100 GSTA4 S1PR1 ASPN
KLHL23 TMSB15A SPRY1 IARS2 LGALS1 GNAS SPARCL1 PCDH17 DENND2D SFTPB PCSK5 ST6GAL1 CRY1 SCD5 RNASE1 PKIA METRN ZNF423 PLOD2 LAMP5 CXCR4 RTN1 MNAT1 EPCAM PTPRD
CLDND1 EFEMP1 CFI ELOVL5 PLSCR4 HS2ST1 CYP1A1 RPA3 OPHN1 SFTPC PSAT1 ADGRF5 PLA2G2A CDH5 PLN BGN IQGAP2 ANOS1 ASF1A TXN BMP4 ABCA8 TFF3 DKK1 CLEC2B
DCHS1 SKP2 SELENOF ACSL5 CASP7 CDO1 TBCA TYROBP HERPUD1 PLS1 FSTL1 SLC35A5 NUDT9 RAB23 IGFBP2 COL6A2 LY86 FCGR2A TCF12 BAG2 LRIG1 RRAGA SPTLC1 NELL1 ANKRD10
HSPA13 MPDZ SLIT2 PALMD SCD CCL4 WDR7 GPM6B NUDT21 IL13RA2 JPT1 MERTK TPPP3 LRRC17 FGF9 RNH1 BCHE LAMA4 EFNB2 TFDP1 KIF5C LMO2 CD55 PTCH1 STEAP1
SCGB1A1 ATP1B3 MS4A6A TXNL1 COL21A1 CKS2 HSP90B1 RHOA RAMP1 DAPK1 ENTPD1 HNRNPA3 MDFIC MPP1 THSD7A WASHC3 SRGN BANK1 MKNK1 CNN3 CCL18 SPTSSA SNRPE BDH2 CTNNB1
ALDH7A1 PSMD10 CD320 FAT4 TSPAN8 SLC16A1 MFAP2 ERG ATP5PD SEPTIN6 COL5A2 MMP12 HSDL2 NECTIN3 CHSY1 STARD13 GGH PCP4 FABP1 IGFBP5 ALOX5 SMAD6 CRIP1 MMP11 ITM2C
AMFR CRIP2 YEATS4 LAPTM5 KCNJ2 SRSF1 CXCL6 MBNL2 HIBCH NDUFB6 CLCA1 MYBPC1 GRK5 CALCA COL5A1 STXBP6 EMP1 SYT11 TMC5 COL11A1 COLEC12 ADK PCGF2 COL15A1 AQP4
ADCY7 HMGB3 APOLD1 DDOST S100A10 AGTPBP1 PELI2 PDS5B KIFAP3 PCNX4 NR3C2 MXRA5 POSTN ATG3 WASF1 FBXO11 CYFIP1 TMEM258 ARL3 ATF2 DIO2 TARDBP FCGR3B SDHD NINJ2
PTGIS CDKN3 PLS3 OLA1 MAPRE2 H2BC12 PEX14 AMACR VSNL1 GNG10 ABAT TFPI MYL6B C1QTNF3 ATP5MG HCK CD53 CYP4B1 STAB1 RAB20 REG3A GLO1 CFAP20 MAP2K6 UCHL1
